Set: Loratadine-2000 mg/kg in Water-Rat-Heart-3d
Species: Rattus norvegicus
Database: Enrichr library DrugMatrix
Set type: genes differentially expressed in rat or human cells and tissues after a compound
Resource: https://ntp.niehs.nih.gov/drugmatrix/

Up-regulated or higher (344):
Acadl, Acadm, Acads, Acat1, Ackr3, Acot13, Acox1, Acsl1, Actr10, Acyp1, Adprhl1, Afg3l2, Agpat1, Ak3, Akt1, Akt2, Alas1, Aldh6a1, Amfr, Ankrd10, Anxa5, Apoe, Arf5, Arhgap44, Arl8b,
Atp5f1a, Atp5mf, Atp6v1f, Bag1, Bag6, Bckdhb, Bola1, Bola3, Btf3, Bzw2, C1h19orf81, Cabcoco1, Camk1, Canx, Ccdc47, Ccng1, Cd36, Cd63, Cdadc1, Cdv3l1, Chchd3, Chpt1, Chrac1, Churc1, Ckm,
Clic5, Clpp, Clpx, Clta, Clu, Cmbl, Cops9, Coq10a, Coq3, Cox10, Cox17, Cox5a, Cox6a2, Cox7a2l, Cox7b, Cox8b, Crat, Cryab, Cs, Csrp3, Ctnnal1, Ctsd, Ctsh, Cxxc5, Cycs,
Cyp2e1, Cyp4b1, Dars1, Decr1, Depp1, Dhrs7c, Dnlz, Dpagt1, Dsp, Dusp11, Echs1, Edf1, Efr3a, Ehd1, Eif3h, Eif4g2, Eif5b-ps1, Etfb, Fabp4, Fahd2a, Fam162a, Fgf9, Fitm1, Fmc1, Fos,
Fth1, Fyco1, Fyttd1, Gabarap, Gclm, Gja1, Glrx3, Glul, Gmpr, Golga7, Got2, Gpc1, Gpihbp1, Gpnmb, Grpel1, H2az2, Hadh, Hadhb, Hectd1, Herpud1, Hibadh, Hipk2, Hnrnpf, Hnrnpk, Hprt1,
Hrc, Hsd17b10, Hspa5, Hspa8, Hspb7, Hspb8, Hspe1, Il16, Inpp5a, Ip6k1, Isca1, Isoc2b, Ivd, Jade1, Junb, Kars1, Kat2b, Kcnk3, Kdelr1, Kdelr2, Lamb2, Lamp1, Lamtor2, Ldhal1, Lix1l,
Lmod2, LOC100910558, LOC100910973, Lrg1, Lrpprc, Ltap1, Luc7l2, Macrod1, Mat2b, Mavs, Mccc1, Me3, Mfn1, Mfn2, Mgp, Mif, Mpc1, Mrpl27, Mrps15, Msl3, Mtarc2, Mxd4, Mybpc3, Mylk3, Napg,
Ndufa10l1, Ndufa3, Ndufb7, Ndufs2, Ndufs6, Ndufv2, Nek7, Neurl2, Nexn, Nfe2l2, Nit2, Nme2, Nnt, Nol3, Nomo1, Nop53, Npc2, Npm1, Nr0b2, Nr1d2, Nr1h2, Nrbp2, Nudt4, Nudt7, Obscn,
Optn, Park7, Pcca, Pccb, Pde4dip, Pdk1, Pdk2, Pdp1, Penk, Pfdn2, Pfkm, Pitrm1, Plaat3, Plcg1, Pln, Pnpla2, Polr2f, Ppfibp1, Ppp1cc, Ppp2ca, Prdx1, Prdx2, Prkar1a, Prodh1, Psmb4,
Psmb7, Psmc5, Psmd2, Psme4, Ptp4a3, Qki, Rab11b, Rack1, Raly, Ran, Rangrf, Rbm39, Rdh14, Retreg1, Retsat, RGD1564906, Rmdn1, Rnase4, Rnasek, Rnaset2, Rnf7, Rock2, Rpl10a, Rpl12, Rpl23,
Rpl32, Rpl35a, Rpl6, Rps10, Rps11, Rps17, Rps19, Rps20, Rps3a, Rps5, Rps6, Rpsa, Rras2, Rsl1d1, Rxrg, Scn1b, Scp2, Sdcbp, Selenbp1, Serping1, Sesn1, Sgcb, Sharpin, Slain2, Slc12a7,
Slc25a20, Slc25a30, Slc25a4, Slc2a4, Slc4a1ap, Slc4a3, Slc6a8, Slco2b1, Slpi, Smarcc1, Smpd1, Snn, Snrpel1, Snx33, Son, Sorbs1, Spink8, Spop, Srsf5, Sts, Suclg1, Sulf2, Sult1a1, Tarbp2, Tbca,
Tceal9, Tcp11l2, Tm9sf2, Tmed2, Tmed4, Tmem126a, Tmem184c, Tmem256, Tmem65, Tmem82, Tmod1, Tnni3, Tpm1, Trap1, Trappc6a, Trim63, Trim72, Tsc22d1, Ttc13, Ttc7b, Txlnb, Txndc15, Txnip, Ube2b, Ube2g1,
Ubr5, Ugp2, Uqcrh, Use1, Usf2, Vdac2, Vegfa, Vegfb, Vkorc1, Wbp1l, Wbp2, Wdr45, Ybx1, Ypel3, Ywhah, Zfp36l1, Zfp36l2, Zfp386, Zfp638

Down-regulated or lower (256):
Aasdhppt, Acad8, Acadvl, Acta1, Actn2, Adam15, Adamts1, Adamtsl4, Adora3, Adprs, Agrn, Akr1b1, Alas2, Ap1s2, Apln, Apoo, Arid2, Asic3, Atp5f1d, Atp5mc1, Atp5mc2, Atp5mc3, Atp5pb, Atp5po, Baat,
Banf1, Bcap31, Btbd1, C18h18orf32, C1qbp, C20h6orf136, Calm2, Calm3, Capn15, Casq1, Casq2, Cav1, Cavin2, Cavin3, Ccnd2, Cd74, Cdc42, Cdipt, Cdk11bl1, Chst10, Cidea, Cisd1, Coa5, Col4a1, Col4a5,
Col5a1, Col5a3, Col6a1, Col6a3, Cox14, Cpd, Csde1, Cul3, Ddx6, Dlc1, Dnaja2, Dnpep, Doc2g, Dusp2, Dusp3, Dusp7, Dynlt3, Efnb3, Ehd4, Eln, Emc6, Esd, Faap24, Fam111a, Fam120a,
Fhl1, Fhl2, Flna, Gask1b, Gfm1, Ghdc, Glod5, Gnb1, Gsta2, Hacd1, Hbs1l, Hhatl, Hip1, Hk1, Hmga2, Hmgn3, Hopx, Hrg, Hspb6, Htra1, Igfbp5, Immt, Inhbe, Irf9, Isg20l1,
Itgb1bp2, Itpa, Jup, Kgd4, Klc2, Klhl41, Pnp, Kmt2b, Kmt5c, Lage3, Lamb1, Laptm4b, Ldhb, Lgals3bp, LOC100125365, LOC690109, Ltbp4, Lynx1, Mag, Marcks, Mbd3, Mcee, Mdh2, Med1, Mfap5,
Micos10, Mlip, Mmp2, Mrfap1, Mrpl10, Mrpl17, Mrpl28, Mrpl45, Mrps16, Mrps30, Mrps5, Mrps7, Mrps9, Mtch2, Myadm, Myl3, Nap1l4, Ndufaf8, Ndufb11, Ndufb5, Ndufs7, Ngdn, Nid2, Nlgn2, Nptxr,
Nrep, Obscn, Ola1, Osbp, Pabir1, Pacc1, Palm2akap2, Papss1, Pcmtd2, Pcolce, Pcsk6, Pcsk7, Pdlim3, Pecr, Perp, Pfdn1, Pgam1, Pgk1, Phb2, Phldb1, Pitpnb, Pkdcc, Pkig, Pklr, Pkp2,
Pla2g5, Plec, Plpp3, Pmp22, Pmvk, Pole4, Popdc2, Ppa1, Ppif, Ppp1r14c, Ppp1r18, Ppp2r1b, Prc1, Prpf6, Prph, Psme1, Ptgis, Ptgr2, Pts, Puf60, Rai14, Rarres2, Rbpms2, Rere, RGD1561181,
Rhoc, Rnf114, Rnf185, Rps15, Rrp7a, RT1-Da, Rtl8a, S100a16, Sars1, Scn4a, Sdhb, Selenop, Sert1, Sf3b2, Sh3bgr, Snw1, Snx3, Snx5, Sod1, Sparc, Sub1, Dst, Tacr1, Tagln, Tagln2,
Tcf4, Tfrc, Timm21, Timm23, Tle5, Tmcc2, Tmem11, Tmem14c, Tmem38a, Tnfsf12, Tns1, Tomm22, Tpd52l1, Tpm2, Tpm4, Tppp3, Tsc22d4, Tspan3, Tubb4b, Tubb5, Uba2, Ubl3, Uqcc2, Uqcrc2, Vim,
Vps29, Vps51, Wdr83os, Xirp1, Ybx3, Zeb1
